3hr naproxen
Rattus norvegicus, Enrichr library TG GATES 2020

Set type: genes differentially expressed in rat or human cells and tissues after a compound
Resource: https://toxico.nibiohn.go.jp/english/

Genes (161):
Ablim3, Acot12, Acot3, Acot4, Adh4, Afmid, Akr1b15, Angptl4, Arhgef26, Arrdc3, Atxn7l1, Baiap2l1, Bbs2, Bhlhe40, Card10, Ccng2, Cdc42ep4, Cgn, Cish, Clca2, Cpt1a, Crebrf, Crls1, Cry1, Cyp4a1,
Cyp4a3, Cyp4v3, Cyp7a1, Dab1, Dact2, Ddhd1, Dusp1, Ech1, Edem1, Eif4ebp3, Enc1, Epb41l5, Epha2, Fgl2, Fkbp5, Foxa2, Foxa3, Foxo3, Frat2, Gadd45g, Glyatl2, GM9833, Gnl3, Gpam, Gpr146,
Hcst, Herpud1, Hes1, Hhex, Hrh4, Hsd17b2, Hsdl2, Hspa4, Il6r, Il6st, Inhbe, Ip6k2, Itga6, Junb, Klf10, Klf11, Klf13, Klf15, L3hypdh, LOC102546992, LOC102553917, LOC102555644, Lpin1, Lrig3, Magi3,
Map3k4, Mdfic, Med31, Meis1, Mgll, Mx2, Nat8, Nav2, Nedd9, Net1, Neurod6, Nfil3, Nim1k, Noct, Nr0b2, Nr1d1, Nr1d2, Nr1i3, Nrip1, Nsdhl, Nusap1, Nutf2, Oaf, Ociad2, Ocln,
Onecut2, Osbpl11, Otub2, P2ry2, Pdk4, Pfkfb1, Phlda3, Phlpp1, Pip4p2, Pja2, Plau, Plxna2, Pomk, Poteml2, Ppcs, Ppm1k, Ppp1r10, Pptc7, Prkag2, Proser2, Rab30, Rapgef4, Retreg1, Rprm, RT1-Da,
Rtp3, Scand1, Sdr42e1, Sgk1, Sh3bp5, Slc22a5, Slc25a25, Slc6a4, Sowaha, Spc25, Stard13, Synpo, Tbc1d31, Tbl1x, Tcf19, Tfg, Tgif1, Tjp2, Tmem176a, Tmem69, Tnfaip8l1, Tom1l1, Tom1l2, Top2a, Tsc22d1,
Tstd1, Tuba4a, Ube2c, Vgll4, Wsb1, Xiap, Xk, Zfhx3, Zfp354a, Zfp622, ZFP750
